Set: Ezh2 Center Somatic Transformation GSE45982 1
Species: Mus musculus
Database: Enrichr library RNAseq Automatic GEO Signatures Mouse
Study: GSE45982
Set type: genes differentially expressed between conditions of a GEO RNA-seq study

Up-regulated or higher (250):
Abca3, Adamtsl4, AF067061, Ago4, Aldh18a1, Aldoc, Anks1, Anxa11, Aplp1, Arhgap8, Arid3a, Atp5if1, Bcap31, Bcat1, Bhlhe41, Cacna1e, Cacybp, Calhm3, Calr, Cand2, Canx, Cars1, Cavin1, Cbx5, Cbx6,
Ccnt1, Cd274, Cd38, Cdc16, Cdc42ep4, Cebpz, Cecr2, Cfdp1, Clec5a, Clip3, Clk1, Clk2, Clk3, Cnot3, Cnpy2, Cpne1, Cpt1a, Creld2, Csn3, Cul2, Cux1, Dapk2, Dctd, Ddx11, Ddx17,
Dhrs13, Drosha, Dusp2, Dysf, Eef1d, Eef1g, Ehmt1, Eif4e3, Elovl6, Eno3, Ephb4, Exosc3, Fam114a2, Fbl-ps2, Fetub, Fkbp4, Flot2, Fnta, Fto, Gaa, Gas2l1, Gfm2, GM10040, Gm12696, Gm15459,
Gm2011, Gm5621, Gm5641, Gm7935, Gm8226, Gm9794, GM9864, Gnb3, Gpt2, Gtf3c3, Gys1, H2az2, Hadh, Hcfc2, Hdac8, Hdgfl2, Hdhd2, Hmgn5, Hnrnpc, Hnrnph3, Hsd17b10, Hsp90b1, Hspa4, Hspa5, Hspa8,
Hyou1, Ifi44, Ifi44l, Ighg2b, Ighg3, Iglc1, Iglc2, Igsf21, Igsf8, Ipo4, Itpr2, Katnal1, Kdm5c, Klf13, Klk4, Ktn1, L1cam, Lgalsl, Lman2l, Lrrc58, Man2a2, Manf, Lpcat4, Mccc1, Mrpl39,
Msh2, Mtss1, Mzb1, Naa35, Nap1l3, Naxe, Neil1, Nek1, Nisch, Nme2, Noct, Myc, Npepps, Npm1, Nr4a1, Tec, Nrap, Nrdc, Oas1a, Obi1, Ogdhl, Ovol3, Oxct1, Pacsin1, Pafah1b3,
Pals2, Pde6d, Pdia3, Pdia4, Pdia6, Pdzd2, Pet117, Pik3cg, Pja1, Plac8, Plcb2, Plekhg1, Pmm1, Pnpt1, Pola1, Polr2i, Pomt1, Pot1a, Pou2af1, Ppm1e, Ppp3cb, Praf2, Psip1, Psph, Psrc1,
Rab11a, Rab3gap1, Raet1d, Raet1e, Rbbp6, Rbm10, Rbm5, Reep2, Renbp, Resf1, Retsat, Rnpep, Rpia, Rps14, Rps23-ps1, Rps27l, Rptor, Rtn3, S100pbp, S1pr3, Sarnp, Sbf1, Scd1, Scd2, Scpep1,
Sdf2l1, Sec63, Septin5, Sgip1, Slamf6, Slc11a1, Slc1a4, Slc35a1, Slc38a6, Slc39a6, Snx14, Sorl1, Spart, Srp14, St13, Strip1, Sv2c, Taf15, Tbck, Tcea1-ps1, Tcstv2b, Tent5c, Tiparp, Tle3, Tmeff1,
Tmem101, Top2b, Topors, Trim25, Trim37, Trp53inp1, Tspan13, Ttyh3, U2surp, Ubc, Ube2l6, Vps13b, Wdr31, Wnt10a, Ypel2, Ywhae, Zc3h11a, Zfhx2, Zfp266, Zfp30, Zfp507, Zfp949, Zfp979, Zfr, Zmym3

Down-regulated or lower (250):
Nin, Herc3, Il10ra, Hcls1, H2-Q7, Ezh2, Swap70, Ifi47, Gbp2, Myot, Sp100, Myo3a, H2-Eb1, Cdsn, Adgre5, Olfml2b, Dusp1, Tmem248, Cybb, Lgals3bp, AC168977.1, Grap, Laptm5, Cd1d1, Sting1,
Phf11d, Ctso, H2-D1, Rab29, Maged1, Lpcat1, Gpr82, A930003A15Rik, Napsa, Chd1l, Pkp2, Cd74, Samsn1, Irgm1, Taf4b, Gypc, Birc2, Klrg1, Ifi203, Hnrnpdl, Fchsd2, Gvin-ps4, Plekhm1, Lcp2, Tes,
Hexb, Gm7247, Chst10, Gpr18, Bicd2, Zmiz2, Adora2a, Fblim1, Sox5, Sytl3, Rhoh, H2-Ab1, Eaf1, H2-Q4, Adgre1, Flrt2, Mpeg1, Cd36, Flna, Lacc1, Rufy4, H2-K1, Tnfsf15, Ccdc162, Runx3,
Etnk1, Slc35b4, H2-DMa, Pikfyve, Slfn2, Cirbp, Lynx1, Ripk1, Clec12a, Syk, Bin1, Csprs, H2-DMb2, Smpdl3a, Arrb2, Hapln1, Poglut2, St3gal6, Plscr1, Cd68, Akr1c12, Acox3, Reep3, Hsd17b7, Grap2,
Cd276, Fsd2, Gpr34, Hip1r, Phf11b, Actg2, Icosl, Cfp, Csf2, Il12a, Bcl11a, Bhlhe40, Ehd1, Ndnf, Sirpa, Lrp10, Ankrd27, Pappa2, Stat3, Postn, Rtl5, Iqgap3, Tgfbr2, Plek, Gm5930,
Trex1, Mndal, Gbp4, Fam107b, Dach2, Mbp, Fcrl5, Nrp2, Tcstv6b, Akap8, Il1r1, Rel, Fabp7, Luc7l3, Mt2, Tnip3, Ifi27l2a, Tmem64, Ccr6, Bcl2a1d, Gm5940, Fcrl2, Tiam2, Sash3, Cacnb4,
Ehd2, Man1a, Ifi209, Slc29a3, S100a4, Trp63, Gm9795, Cfh, Dnah5, Ankrd35, St6gal1, Nbea, Arhgap15, Gbp2b, Itm2b, Gm42674, Dnajc5, Havcr1, Gpr183, Psap, Ms4a6c, Rtf2, Sec14l4, Bcam, Timp2,
Chn1, Galns, Lilrb4b, Caskin2, H2-Aa, Bcl2a1a, Wsb1, Grhpr, Hgsnat, Gm8257, S100a11, Fbxo9, Calcrl, Mef2c, Marchf3, Rasal2, Sp140l2, Dusp5, Coro7, Arpc5, Rbm39, Gpr15, Cd164, Entpd5, Gls,
Ocrl, Znfx1, Efl1, Ak8, Oas2, Stoml1, Specc1, Zbp1, Lilrb4a, Rell1, Fnbp1, Psmb9, Arid5a, Pde4b, Gsn, Dmd, Pde4dip, Gm7609, Hydin, Fam13b, Slit2, Ppp1r9b, Nhs, Clec4a1, H2-Ea,
Irf9, Gltp, Grn, Dcxr, Fmnl3, Gpr37, Cyp2c55, Tmem26, Popdc3, Tmco4, Timd2, Dusp4, Sp140l1, Fus, Rnasel, Mier1, 9030619P08Rik, Fcrl1, AC133103.1, Gpm6b, Bivm, Pml, Ttc7, Ahcyl2, Hpn
